Organism: Mus musculus (genes given as human orthologs)
Source: Harmonizome dataset RummaGEO Gene Perturbation Signatures
Set type: gene perturbation
Association: gene-gene perturbation associations by differential expression of genes across RNA-seq samples from NCBI GEO
Measurement: gene expression by RNA-seq

Increased expression (67):
- ADNP (activity dependent neuroprotector homeobox)
- AHNAK (AHNAK nucleoprotein)
- ASNS (asparagine synthetase (glutamine-hydrolyzing))
- AUTS2 (activator of transcription and developmental regulator AUTS2)
- B3GALT2 (beta-1,3-galactosyltransferase 2)
- BCAT1 (branched chain amino acid transaminase 1)
- BICD1 (BICD cargo adaptor 1)
- C12orf71 (chromosome 12 open reading frame 71)
- CCDC107 (coiled-coil domain containing 107)
- CDSN (corneodesmosin)
- CHAC1 (ChaC glutathione specific gamma-glutamylcyclotransferase 1)
- CNTNAP3 (contactin associated protein family member 3)
- COL10A1 (collagen type X alpha 1 chain)
- CPA6 (carboxypeptidase A6)
- CREBBP (CREB binding lysine acetyltransferase)
- CTNNA3 (catenin alpha 3)
- DDI1 (DDI proteasomal shuttling factor 1)
- DMD (dystrophin)
- DPYSL2 (dihydropyrimidinase like 2)
- ELK4 (ETS transcription factor ELK4)
- FGD4 (FYVE, RhoGEF and PH domain containing 4)
- GPR82 (G protein-coupled receptor 82)
- GRK4 (G protein-coupled receptor kinase 4)
- H1-1 (H1.1 linker histone, cluster member)
- H1-2 (H1.2 linker histone, cluster member)
- H1-4 (H1.4 linker histone, cluster member)
- H1-5 (H1.5 linker histone, cluster member)
- H2AC19 (H2A clustered histone 19)
- H2AC20 (H2A clustered histone 20)
- H2AC25 (H2A clustered histone 25)
- H2AC4 (H2A clustered histone 4)
- H3C1 (H3 clustered histone 1)
- H3C13 (H3 clustered histone 13)
- HTR2B (5-hydroxytryptamine receptor 2B)
- IL2RA (interleukin 2 receptor subunit alpha)
- KCTD4 (potassium channel tetramerization domain containing 4)
- LINGO2 (leucine rich repeat and Ig domain containing 2)
- LPP (LIM domain containing preferred translocation partner in lipoma)
- LRRC58 (leucine rich repeat containing 58)
- LRRTM2 (leucine rich repeat transmembrane neuronal 2)
- LRRTM3 (leucine rich repeat transmembrane neuronal 3)
- MAP1B (microtubule associated protein 1B)
- MCC (MCC regulator of Wnt signaling pathway)
- MTHFD2 (methylenetetrahydrofolate dehydrogenase (NADP+ dependent) 2, methenyltetrahydrofolate cyclohydrolase)
- NF1 (neurofibromin 1)
- NIBAN1 (niban apoptosis regulator 1)
- NOPCHAP1 (NOP protein chaperone 1)
- OMD (osteomodulin)
- OMG (oligodendrocyte myelin glycoprotein)
- OR4P4 (olfactory receptor family 4 subfamily P member 4)
- OR4Q3 (olfactory receptor family 4 subfamily Q member 3)
- OR6A2 (olfactory receptor family 6 subfamily A member 2)
- P2RY14 (purinergic receptor P2Y14)
- PRSS48 (serine protease 48)
- PSAPL1 (prosaposin like 1)
- RANBP3L (RAN binding protein 3 like)
- RBM15 (RNA binding motif protein 15)
- RC3H2 (ring finger and CCCH-type domains 2)
- RTL1 (retrotransposon Gag like 1)
- SERPINB13 (serpin family B member 13)
- SLC7A3 (solute carrier family 7 member 3)
- TCF20 (transcription factor 20)
- TRIB3 (tribbles pseudokinase 3)
- TRIM66 (tripartite motif containing 66)
- TTN (titin)
- VRK1 (VRK serine/threonine kinase 1)
- ZNF488 (zinc finger protein 488)

Decreased expression (524):
AAMP, AARSD1, ACAA2, ACADS, ACAT1, ACOT13, ACOT7, ACTC1, ACTG1, ACYP1, ADISSP, ADPRS, AHCY, AHSA1, AIF1L, AIMP1, AIMP2, AK2, AK6, AKR1A1, AKR1B1, ALAD, ALDH1B1, AMPH, ANKRD23,
ANP32A, ANXA2, ANXA5, AP1S1, AP2M1, AP2S1, APBB1, APEX1, APOBEC2, APRT, ARF4, ARF5, ARFGAP2, ARPC1B, ARPC3, ASF1B, ATG101, ATOX1, ATP5F1C, ATP5MC1, ATP5MC3, ATP5ME, ATP5MF, ATP5PB, ATP5PD,
ATP5PO, ATP6V1E1, ATP6V1F, AURKAIP1, BACC1, BAD, BANF1, BCKDK, BEX3, BNIP3, BOK, BTF3, C11orf58, C19orf53, C1D, C1orf174, CA3, CALM2, CAMK1, CAPNS1, CARHSP1, CAV3, CCDC22, CCDC90B, CCNB1,
CCND3, CCT3, CCT5, CCT7, CDC37, CDCA3, CDK1, CDK2AP1, CDK2AP2, CDK4, CDK5RAP3, CEND1, CENPX, CETN2, CETN3, CFL1, CHCHD2, CHCHD5, CHMP1A, CHMP3, CHMP6, CIB1, CISD1, CKS2, CLIC1,
CMTM7, COL1A1, COMMD4, COMMD5, COMMD9, COPE, COPS3, COPS7A, COPZ1, COQ7, COQ9, CORO1B, COX4I1, COX5A, COX6A2, COX6B1, COX6B2, COX7A2, COXFA4, CPNE1, CRYAB, CSRP2, CSRP3, CWC15, CYB5A,
CYC1, DAP3, DAZAP2, DBI, DCPS, DCTN2, DDAH2, DDI2, DIABLO, DLK1, DMAC2, DOHH, DPCD, DPM2, DPM3, DSTN, ECH1, EEF1A1, EEF1B2, EEF1D, EHMT2, EIF3I, EIF3K, EIF3M, EIF4H,
ELOB, ELP5, ENO3, ERH, ETFA, ETFB, EXOSC8, FABP3, FABP5, FAM114A2, FAM162A, FAM89B, FDPS, FEN1, FHL2, FIS1, FITM1, FKBP8, FRMD8, FTL, FXYD1, FXYD5, FXYD6, GALK1, GATD3,
GET3, GET4, GINS2, GLOD4, GLRX, GMNN, GNB2, GNG10, GNG5, GPATCH4, GPS1, GPX1, GPX4, GRPEL1, GTF2F1, GUK1, H2AZ1, H2AZ2, H3-3A, HAT1, HAUS4, HAUS7, HAUS8, HBE1, HCFC1R1,
HES6, HIRIP3, HMGB2, HMGB3, HMGCL, HMGN5, HNRNPA2B1, HNRNPC, HOPX, HSD17B10, HSPB7, HSPBP1, ID3, IDH3G, IDI1, IK, ISYNA1, ITM2A, ITPA, JOSD2, JPT1, KLHDC8B, KRT8, LAMTOR1, LAMTOR2,
LAMTOR4, LARP7, LDHA, LDHB, LGALS1, LGALS9, LOC728392, LSM7, LY6E, LYPLA2, MAEA, MAP1LC3B, MAPK3, MB, MCRIP1, MCRS1, MDFI, MDH1, MDH2, MEA1, MED11, MED21, MED22, MED28, MED6,
METRN, MFAP4, MGST3, MIF, MORF4L2, MOV10L1, MPC1, MRPL12, MRPL21, MRPL27, MRPL28, MRPL36, MRPL41, MRPL42, MRPL45, MRPL46, MRPS12, MRPS28, MTCH1, MTX2, MYL1, MYL11, MYL3, MYL4, MYL6,
MYL7, MYL9, NAA10, NAPA, NASP, NCAPH2, NCBP2, NDUFA1, NDUFA11, NDUFA2, NDUFA6, NDUFA7, NDUFA9, NDUFAF2, NDUFB11, NDUFB3, NDUFB5, NDUFB9, NDUFS7, NDUFS8, NEDD8, NINJ1, NKX3-1, NME3, NME4,
NMRAL1, NPC2, NR2C2AP, NSFL1C, NSMCE1, NT5DC2, NUBP2, NUDC, NUDCD2, NUDT16L1, NUP62, OAZ1, OAZ2, ORC6, PAFAH1B3, PAIP2, PCNA, PDCD6, PDHB, PDLIM7, PDRG1, PEA15, PEF1, PEX6, PFDN1,
PGK1, PHF5A, PIMREG, PIN1, PKDCC, PKM, PLAAT3, PLEKHO1, PLIN3, PLP2, PNP, POLR2D, POLR2E, POLR2G, PPIA, PPIB, PPIL1, PPP1R11, PQBP1, PRDX1, PRDX2, PRDX3, PRDX5, PRMT1, PRPF19,
PSMA1, PSMA2, PSMA5, PSMA7, PSMB1, PSMB10, PSMB2, PSMB3, PSMB4, PSMB6, PSMB7, PSMC1, PSMC3, PSMC4, PSMD13, PSMD7, PSMD8, PSME1, PSME2, PSMG3, PTPMT1, PTTG1, PUF60, PYCR3, RAB1B,
RACK1, RALY, RBBP4, RBBP7, RBCK1, RBM42, RDM1, RFC2, RFC3, RFC4, RHOC, RNF5, RNF7, RNH1, ROGDI, ROMO1, RPA2, RPL18, RPL19, RPL26, RPL35A, RPL4, RPL7, RPL7A, RPLP0,
RPLP1, RPP21, RPS14, RPS27A, RPS3, RPS4X, RPS5, RPSA, RUVBL1, RXRB, S100A1, S100A11, S100A16, SARNP, SCP2, SCRN2, SDCBP, SDHB, SDHD, SELENOF, SELENOH, SELENOM, SERF2, SF3B5, SGTA,
SH3BGR, SH3GLB2, SIVA1, SKP1, SLC25A4, SLC25A5, SLN, SMIM11, SMIM20, SMIM30, SMIM7, SMOC2, SMPX, SMU1, SNAP47, SNRNP35, SNRPB, SNRPD1, SNRPD3, SPAG7, SPCS1, SPON2, SPTSSA, SRA1, SRP14,
SSB, SSNA1, STMN4, SUCLA2, SUCLG1, SVBP, SWI5, TAGLN2, TALDO1, TARBP2, TAX1BP3, TBCB, TCAP, TCEAL9, TCF19, TCP1, TEX30, TIMCC, TIMM10, TIMM17B, TIMM50, TIMP1, TIPIN, TK1, TMEM256,
TMEM258, TNNC1, TNNI1, TNNI2, TNNI3, TNNT2, TOMM40L, TOMM5, TPD52L2, TPI1, TPM1, TPM4, TRAPPC1, TRAPPC2L, TSEN34, TSPO, TUBA1A, TUBA1B, TUBA1C, TUBB2A, TUBB4B, TUFM, TWF2, TXN, TXN2,
TXNDC17, U2AF1, UBAC1, UBE2B, UBE2G2, UBL7, UCN, UNC119B, UQCRC2, UQCRH, URM1, UROD, VIM, VKORC1, VMA22, VPS28, WBP1, WDR18, WDR83OS, ZFAND6, ZMAT2, ZMAT5, ZWINT, ZYX

Gene set: GSE201042_6_v_7_ptpmt1_mouse
(ctrl) cardiomyocytes control ptpmt1 specific knockout mouse line vs dko ptgc cardiomyocytes ptpmt1 specific knockout gcn2 nockout mouse line (RummaGEO, )
Study: GSE201042
Link: https://rummageo.com/term-search?q=GSE201042
